Gene set: CRCGN016_MCF10A.TP53.M_24H:F12
Species: Homo sapiens
Database: Harmonizome dataset Carcinogenome Chemical Perturbation Carcinogenicity Signatures
Description: eugenol 11.16 um perturbation at 24 h in MCF10A.TP53.M (Carcinogenome)
Set type: small molecule perturbation
Association: gene-small molecule perturbation associations by differential expression of gene following small molecule perturbation
Measurement: gene expression by L1000 assay

Increased expression (7):
- SPAG4 (sperm associated antigen 4)
- HBA1 (hemoglobin subunit alpha 1)
- GPATCH8 (G-patch domain containing 8)
- SNAP25 (synaptosome associated protein 25)
- CEBPD (CCAAT enhancer binding protein delta)
- IKBKB (inhibitor of nuclear factor kappa B kinase subunit beta)
- PPP1R13B (protein phosphatase 1 regulatory subunit 13B)

Decreased expression (5):
ADI1, IARS2, CD44, KIF20A, IL4R
